# hydrochlorothiazide

Organism: Homo sapiens
Source: DSigDB
Evidence: expression signature from Connectivity Map microarrays

Up in PC3 cells (8):
LOC402469, CATSPER2P1, FKSG49, SCD5, ZC3H7B, ZNF721, CATSPER2, HSPA6
